Organism: Homo sapiens
Source: Harmonizome dataset Carcinogenome Chemical Perturbation Carcinogenicity Signatures
Set type: small molecule perturbation
Association: gene-small molecule perturbation associations by differential expression of gene following small molecule perturbation
Measurement: gene expression by L1000 assay

Increased expression (1000):
HERC6, INPP4B, MMP2, MLLT11, E2F2, OXCT1, KCNK1, SNAP25, CAPN1, VPS28, HOXA10, C2CD2L, MAMLD1, GATA3, LOXL1, SQOR, MYLK, APBA1, NEUROD2, DOK3, PITPNM3, NPY4R2, FMNL1, PADI4, CRK,
KLHL9, OAS2, SIRT3, IL19, MCHR1, GUCA1B, OR7A17, CCDC177, TCEANC2, POU2F2, TSPO2, GFI1, PAQR5, NTSR2, PRH1-TAS2R14, USP29, ZIC4, EMX1, PPP2R5E, NRDE2, CHRM2, LINC02210-CRHR1, DCAF4, USP19, DEFB126,
FFAR3, KIT, PTTG2, FKRP, RSAD2, RPP38, BUB1B-PAK6, RRAGA, GNAT3, CEACAM4, CYSLTR1, TP73, MYH15, PRRX1, SV2B, YIF1B, S1PR4, LATS1, KRTAP5-3, TAS2R16, LGALS13, GFM1, TBCEL, VEZT, CATSPERG,
AJAP1, ZNF778, KCNJ14, PDE6B, LFNG, NUDT18, KIF24, OR7A10, MGAM2, KMT2D, COL19A1, DNM1, GNAI1, ZBP1, TRPM6, LIMD2, GNG13, CCDC88C, LOC100996750, SLC9A3, GPX5, OR1A2, PEDS1, MTNR1A, OR2B6,
LCOR, PRRG4, TAS2R7, KRT83, KCNC4, LAX1, ADGRF1, PLA2R1, CLDN14, CAPN11, TSSK1B, GABRD, ATXN3L, TRAPPC14, ADPRH, ZNF780B, OR2F2, S100A5, OR3A1, MC3R, OR2J3, PROP1, ZNF280B, B3GALT5, RNF32,
IL24, ADAMTSL4, GUCY2F, CASP10, NPHP1, HCN4, MSH4, KCNAB3, POM121L2, NPVF, CHRNE, ZNF613, RCVRN, OXCT2, TAS2R13, LMTK2, NHERF4, ZNF222, CRB1, IKZF2, UCN, VN1R1, ADAM30, TUBA8, OR11A1,
ADAMTS20, SPATA31A3, KCNH4, MAGEB1, PSTPIP1, IFNA8, MAGEB3, TRPM8, HS3ST3B1, GJA9, CDY1, ACOXL, KCNJ10, PCDHGA11, TAAR2, ZNF225, GRIK3, P2RX3, OR1E1, FAABTP, GNAT2, TMEM223, IL12A, FAM135A, GHSR,
OR10H2, MAGIX, FKBP6, FOXH1, FGF16, DLK2, KRTAP9-9, PAX7, CMKLR2, PPEF2, AANAT, MRLN, ADAM20, BMP8B, AIRE, MYT1L, ZNF440, PAX8, CRHR2, CRYGB, ADGRG3, TRIM66, ADM2, OR10J1, TATDN2,
BMP15, GLI2, PAX1, FRAS1, BEST2, LAG3, MGAM, RNASE12, COL5A2, CFAP46, MMP27, MROH9, TRHR, VENTX, KCNA10, PARP11, KRT35, RBM41, CASP5, GCM2, DAZL, ARHGAP4, AMN, PDZD7, TET3,
PAPOLB, CACNG2, OVOL3, MBTD1, ZNF234, PRDM9, CTAGE1, SLC22A13, GPR68, CHRNA6, CFAP68, SNTG2, MPIG6B, SEMA7A, FBXO24, AGBL3, UCP3, PBOV1, TBX10, MAP3K13, AQP7, TACR3, MAGEB4, NOX3, ADAMTS6,
CRX, ZNF343, IFNW1, GUCA2B, OR2B2, PARD6A, ULK1, CCDC144A, CRYBA1, GABRR1, TMEM151B, COL4A1, CEP41, FSCN2, CABP5, CATSPERB, CCDC121, NPBWR2, FOLR3, GOLGA6B, PLEKHG5, RFPL1, CDH20, GPR162, POU3F3,
HOXA3, ZNF549, OMP, PDE11A, IL5RA, ELOA2, KRTAP2-3, VWA7, KCNV2, IL3, ZNF804A, ZNF154, NYX, SLC25A30, GNRH1, NOL10, GP5, MAPK4, BRDT, FOXD3, HCRTR1, GALNT8, SIRT4, FOXE3, OR2W1,
ZBTB6, ZNF80, SLC66A3, PRLH, PAX4, BORCS6, PRRG3, KNL1, OR5I1, SPO11, SLC7A4, SCN10A, GJA3, ZNF157, OR2S2, FCRLB, TEX12, TREH, ADAM29, TSBP1, GTF2IRD2B, KCNK13, CYP2R1, BMP3, KCNE2,
AGAP2, GLRA3, MTA2, GABRA1, GIPR, MTMR7, KRTAP1-3, MCF2L2, ANKRD34C, KCNA3, HOXA2, ZNF671, TCF15, PDE7B, RFX3, DCHS2, CD37, CFAP43, SLC25A31, KRT37, GSC2, MBOAT7, PDCD1, BICDL1, HRH4,
NEU2, NKX2-5, BZW2, NEUROD4, RAVER2, CDKL5, ZNF507, TMEM156, LIN37, ATP10A, PRDM5, SLC26A1, TBX4, DNAAF8, ANP32D, ADRA1A, CHRM5, FAM76A, RPS6KA6, GJA5, CYLC2, TMEM143, ZFR2, SOX1, COQ8B,
DRD3, SSTR4, SIGLEC1, CCDC70, MUC1, BRS3, S1PR5, C5AR2, MS4A2, PRKACG, NPPA, CA4, SHH, LRRC15, TAS2R9, OCM2, S1PR2, PCDH11X, VPS53, PDHA2, SLC22A11, IMPG1, COLQ, ELMO1, PCDHA10,
CHRNB2, GRIN2B, ZBTB33, HTR3B, CBR3, POU6F1, OR3A2, TEX13A, MAGEA8, FOXN1, H4C7, CHRNB3, GPR132, PRKCG, PLSCR2, PIK3R5, TNF, PDE6A, PPARGC1B, NMBR, FSHR, XCR1, ADGRE3, CCDC9, IFIT3,
SPICE1, PNMA3, OR1G1, PRKAG2, IL22, SLITRK2, HHLA2, ZNF674, SYCP1, CIC, CNTN6, ADAMTS7, RBMXL2, CALCR, SAP25, QPCTL, CCT8L2, MCPH1, RASA4B, KITLG, CEBPE, FSTL4, GPR173, AIPL1, WNT3,
RNF31, GABRG3, EIF5A2, TRPC7, ETV1, HID1, CACNA1B, MROH7, SSX3, ZNF471, LILRB5, SCRT1, MLNR, SLC6A5, GP6, GPR25, SYT1, APOL5, OR1D4, CYSLTR2, ZNF391, NDUFAF5, ATXN7L1, ELAC1, OR2J2,
LRRC19, MMP24, MLLT1, TNP2, IL17F, HEYL, VRTN, SSX5, WNT7B, KIAA1614, MED9, CASS4, GPRC5D, TSC22D3, DNMT3A, OSBPL7, USH2A, IRGC, NEURL1, ZNF221, IL11, VHL, NEUROG2, IFNA21, HPCAL4,
IFNA5, SHANK1, PAFAH2, ADCY10, LHX1, NDST3, EXO5, CPNE7, PTK2B, A4GNT, ADGRD2, FUT7, UBQLN3, ELL, TBR1, GPR12, SCTR, NTN1, SEMA6B, CHMP6, KIAA0408, GHR, PTH2R, TLR6, POU3F4,
DDX4, TRPC5, PPIAL4H, FPGT-TNNI3K, TAS2R4, HOXC5, REM1, LRRC3, CCNF, RBMY1J, DYRK1B, MED31, TBC1D17, PLAAT2, AVPR1A, ANKS1B, SIGLEC8, NEUROG3, KIF26B, PFKFB4, JAK3, EXOC6B, PYHIN1, ATP2A3, RAD21L1,
LGALS12, ACTL7B, PRKN, SLC2A11, CD40LG, OR1E2, IKZF3, SLC6A11, PPP4R4, CNGB1, TRIM11, DNMT3L, TLL1, RXFP3, NPAP1, CRYBA4, IL13, ALOXE3, HSF4, CLDN9, ADAM21, CSK, HMHB1, CWC25, GPR6,
IFNA10, ANKRD37, RRS1, FAM90A1, AMHR2, EMC10, ZNF81, IQSEC3, POU6F2, RFPL2, UNC93A, TCP11, KCNQ4, ESRRA, GLRA1, GJA8, RFX1, JPH2, TSKS, ATP8B3, ZNF821, CBX2, WRNIP1, TPSD1, ADAM22,
SERPINB7, CDKL2, ASMT, SLC6A7, FAM204A, FZD7, IL36RN, SHCBP1L, HOXB9, CYCS, GRIK4, PRDM8, PDE6H, LILRA5, H2BC21, CDH9, GALR2, KERA, CCDC134, CNKSR2, GPR75, ASIC1, PRICKLE3, ZNF235, EFNA2,
PRAMEF26, TAAR5, CARD14, ROS1, TAF1, SLC5A12, TASL, PURG, KMT2B, IL4, DFFB, ASCL2, SP140, GRK1, ANKRD40CL, GABRG2, SNAI1, RASSF9, GRIN2D, PKD2L2, GPSM3, USP53, BSN, KISS1, SEMA3D,
ASIC3, TBL1Y, SPATA1, IFNA2, CMA1, COL8A1, DGKB, SLC13A1, SH2D3C, TULP2, TXNL4B, ATP1B4, PDYN, PSORS1C1, GRIA4, LOC124900193, EVC, FBXL8, RENBP, FOXD2, CA5B, CASP2, NTNG2, SLC13A4, LOC124903372,
LYZL6, AGBL2, NOTCH1, CD200R1, CHRNA4, ACBD4, NSUN7, ADGB, IFNA6, TLX2, MTRF1L, P2RX6, CHRNB4, NDUFAF7, IRF5, RPL39L, IFNA16, CCIN, GRM6, OR7C1, CXCR1, LOC100652777, ZZEF1, IL21, SAMD14,
HIC1, NECAB2, DAGLA, AMELX, NPFF, MOCS3, TNFSF8, ZAP70, RPE65, TAF6L, SSTR1, MYO16, LGI2, GSG1, KIAA0319, ZNF132, NFKBIB, P4HTM, ZNF362, HTR1B, BTN1A1, PGK2, CNTNAP3B, GNAT1, ADGRB1,
KHDC1L, ALOX12B, SLC24A4, EML3, SSTR3, GCGR, CWH43, FBXW10B, IKZF4, TSPAN2, GRID2, NLRP1, GPR31, PRAMEF12, TEC, TLE6, PLCH1, TRPV4, PRKCE, TAF7L, KL, SOX3, TMSB4Y, AP4E1, FFAR2,
FAAP20, TDRKH, MPL, BTNL3, B3GALT4, TMEM59L, SUGCT, PHF24, PRAMEF13, SULF1, B3GNT4, BLK, CHRNA10, DRD4, ARHGDIG, DRD5, HOXB8, PPP1R2C, DUX4, ARMC7, CRYGA, CCR3, STIMATE, IL36A, MAGEC1,
CCDC57, PDE6C, TREML2, PPIL6, ACTN3, SLC67A2, OR12D3, FRMPD4, FBXO41, HOXB1, FGF8, ACE2, TULP1, SEC14L4, TAS2R3, SPIB, INPP4A, RSPH10B2, GRK4, ZNF701, ICAM5, PRSS50, ARMCX4, CA7, LIPE,
EVX1, DHX29, TESPA1, TTC22, MTNR1B, CD180, ZNF442, SPMAP2, BCO1, SLC36A1, ZNF646, CACNA1C, FUT5, PLIN1, ZPBP, COL4A4, IFNA1, GSTZ1, ZNF510, SOX21, ABCC9, NTN3, SPATA17, SYNE1, RAX,
SYNGR4, AKAP5, DCAF13, CDX4, BTG4, MFAP5, HTR7, NPHS1, ATP11B, PTP4A3, TMEM212, CDSN, RGSL1, KCNJ15, RNF17, CBL, TRIM46, ST8SIA2, IL9, DIAPH3, GALNT14, ADIPOQ, LINC02854, IL12RB1, IQSEC2,
CYP4F2, ORAI2, DCC, SLC22A14, BTK, CPLX2, AFF2, NRL, CD209, SZT2, SLC15A2, KCNA1, HAPLN2, AQP8, TEX28, NR3C1, MAGEC3, CABP2, DLGAP2, SPACA1, TPSG1, ZNF180, PGLYRP1, MTMR10, FASLG,
STYK1, BCL2L14, KLRC4, LSR, SOX14, FN3K, DNAH17, NFKB2, TBX6, ACRV1, SLC2A4, NPIPB6, MSI1, SLC12A5, TCP10L, NHLH2, KCNH6, RUSC2, PRAF2, CCN4, ADAM18, KCNB2, GRM1, HCRT, MAP4K2,
PKDREJ, ZNF639, EPHA5, ADRB2, CLCN1, PCDHB1, ZNF428, MAPK8IP3, AQP6, OPRM1, PHF13, CSNK1G1, TUBAL3, CCDC82, LMCD1, ADCYAP1R1, BMP10, GFRA2, P2RY4, TREX2, DLGAP1, PTCRA, FAM153A, ZBTB3, GPT,
SPAM1, GPR135, PRMT8, LRIT1, FAM13C, IFIH1, PRND, GRM7, PHF14, HSFX2, CUBN, TM7SF2, GNRHR, PTGIS, ZNF124, TAS2R10, SIRT6, PLXNB1, S100G, OAS3, TRIM13, CARMIL1, OR3A3, LOC124906280, RHBDL1,
TGFB3, ZBTB7B, ADTRP, GARRE1, FGF22, ZNG1A, GCNT4, MMP26, UNC5C, CABYR, PRKG1, KSR1, PDE1B, ZMAT3, ARHGEF1, ZNF407, CPLANE2, DDX51, SOX30, EDDM3B, KANSL3, HNF4G, OBSCN, FUT2, LOC102725023,
DGKQ, POU1F1, OASL, INHBC, SLC34A1, ZNF224, AAK1, GPR176, SCRN3, AVPR1B, TIGD6, HTR2C, ZNF37A, TNFRSF10C, GUCY1A2, CYTH4, FUT9, ATP2B3, ANKRD7, SMPDL3B, AGRP, CACNA1E, SPIN2A, OR1A1, PPARA

Decreased expression (717):
ARID5B, ZW10, TM9SF2, TM9SF3, CCNB1, SLC35F2, GTPBP8, CAB39, CASP3, TMEM50A, DECR1, GALE, CNDP2, PROS1, SNX6, PIK3R4, DNAJA3, NUP93, TMEM109, CCDC86, LPGAT1, TOMM34, TUBB6, COG2, TRAP1,
AKAP8, EIF4EBP1, LSM6, NUP85, LDHD, CDC25B, TCEAL4, MRPS16, CEBPD, CHEK1, ZMIZ1, RPIA, TWF2, TCEA2, AKR7A2, FASTKD5, LBR, LRPAP1, SLC5A6, TIMM9, KHDC4, MRPS2, PTPN1, DSG2, CCND3,
RBM6, STUB1, SLC7A5, PEG10, SAE1, TNPO1, TSKU, BLMH, DHX15, CDC73, CHMP4B, NUCKS1, ABCE1, GCC2, KDM3A, PLK1, NISCH, KIFBP, NEMF, DUSP6, HSD17B10, ARFGAP3, HS2ST1, ITGAE, PKIG,
NLRP2B, ATP6V0B, HAT1, DRAP1, VTA1, SERPINB6, ICE1, ANAPC1, ACOT9, CPSF4, SKIC2, USP1, COG4, FBXO7, DFFA, TARBP1, RFC2, G3BP1, PMF1-BGLAP, WDR7, PMM2, PLOD1, DPH2, PUF60, GOLT1B,
TMEM214, NUP205, ARL6IP1, POLE2, ATF6, PLIN2, MRTO4, FNBP1L, AAMP, EXOSC8, MVP, SEC61G, GFUS, HDAC1, SNRPC, ABCF3, SEC16A, DTYMK, NOP14, PRCP, FN3KRP, ZC3H7A, ENOPH1, FAT1, HEATR1,
DEK, TRIP10, NECAP2, P4HA1, CETN3, SEH1L, CMC2, ATP1A4, IKZF5, IBTK, CIB1, FDFT1, DDIT4, MAPK13, MRPS35, NELFB, COX17, RTN2, CTNND1, DNAJC3, NOL11, VKORC1, FOS, GET1, TTC27,
DYNC1I2, HAMP, EIF2D, JUN, HAUS3, BAMBI, MGST2, TES, FLOT1, SH3D19, TBC1D8, MALT1, GLRX2, CHCHD7, ERO1A, UBE2K, SMPD4, WAPL, AK6, DNAJC9, SRP54, MYL9, TMEM14A, PMPCA, PRKCD,
CARS2, GABARAPL2, CASP7, USP39, HEATR3, LARS2, SACM1L, FAF1, SESN1, PDLIM1, ZBTB38, TBC1D4, MTFR1, WASHC5, TRAPPC4, PNN, TRAPPC3, SEC24C, NENF, APOC1, TSEN2, ZFR, DCPS, TPM4, PPP2R3C,
HNRNPR, PSMG1, ARMCX6, TASOR, SPECC1L, CTSH, MCM3, ZNHIT6, ECI2, NEK4, GBE1, NUP153, PIGN, CD164, PGM1, SDC4, POLA1, APOO, CALM3, OXSR1, SLC25A32, HMG20B, SEMA3B, NT5DC2, VAPA,
SREK1, PEX19, HMOX1, PJA2, CMTR1, EXOC2, U2SURP, EDF1, CERS6, CGGBP1, MPC1, MED27, TTLL12, USP6NL, RNF5, RWDD3, ZCCHC8, PIGK, GRPEL1, FHL2, USP33, PTS, MTCH1, PMVK, GIGYF2,
CDC42BPB, NCK2, DDX50, TMBIM6, DNAJB2, FAM114A1, MPHOSPH6, KANSL1, HYAL2, VPS45, TRAK2, NES, MYO10, SF3A1, AHR, GDPD5, ENTPD6, EIF4H, CHI3L2, ACOD1, RPP30, NDRG1, HNRNPH3, GMPPA, RNMT,
CAPZB, HADH, ELAVL1, MACROD1, HNRNPA3, PNPO, INPP1, PRPF19, C2CD5, GNL3, GTF2IRD1, DNAJC7, HNRNPDL, CDYL, FRYL, DNM1L, AASDHPPT, SMC3, TSR2, PARG, ATAD2B, ASCC3, CRTAP, RTCB, ITFG1,
EIF4ENIF1, CASC3, PARN, WDR82, SAMM50, GNAI2, UQCR10, ALDOC, SUCLG2, TNNI2, PPIH, ORMDL2, SSR1, STX18, LHPP, VCPKMT, NOLC1, TSPO, GLOD4, MRPS7, TRIB1, INSIG2, MSMO1, LRRC40, CHD1,
DCTD, CEBPB, PIEZO2, PLA2G15, NUP54, EXOSC10, CKAP5, PPP1R26, GSK3B, NUDT9, NUDT21, SEC61A1, UBE2NL, EDEM1, CRYZ, SSRP1, RAB22A, APH1A, MAFF, FAM193A, PLSCR4, ICAM3, WDR1, ANXA5, NCAPD3,
TMED10, MAGI1, PDHB, EIF4E, EEF1E1, CDC50A, A2M, TSPAN3, CDC20, ZMYM4, NUP62, RAD21, NDC1, BZW1, ACSL3, SRSF7, CD58, ECD, RPP40, RPS6KA1, ITGAV, TP53BP1, COASY, IFT25, PDZD2,
SHMT2, PPWD1, ZC3H11B, BST2, F3, DMAC2L, GTPBP6, MCTS1, XRCC6, SUCO, TMEM248, CCDC6, ENY2, G3BP2, H2AZ2, TMEM184B, CLTB, BMS1, PITPNB, MRPL9, SERINC3, COL9A3, UCHL3, SHQ1, TFAM,
MAPRE1, TAGLN2, UBFD1, RBM7, ANXA10, PDS5A, UBR5, RAB20, NAP1L4, SCRIB, SOX9, NBPF19, DYNLRB1, ACY1, STAT5B, HYOU1, VOPP1, EXD2, STK25, TBCB, MTMR6, MDN1, CTSA, SNRNP25, AKR7A3,
DOCK1, USO1, ATG101, KCTD3, INTS9, DDX1, SMARCD2, YARS1, AGA, TTC4, CAMK2N1, TFRC, JMJD6, DHX40, CENPS-CORT, BCKDHB, ERAL1, SHCBP1, VPS26A, DEXI, IFT52, TENT4A, RNASE7, SETD2, YTHDC1,
RNF139, TRIB3, CYB5R3, MOGAT1, CIRBP, DDX27, ARHGAP5, NAV2, SYNCRIP, LONP1, ERBIN, TRPV2, CUL5, MYDGF, DLK1, CAPZA1, VAMP3, URM1, BCS1L, CNOT7, LAPTM4A, NUP107, CRY1, HIVEP1, BLOC1S1,
ZZZ3, GTF3C1, EPB41L1, ARFGEF2, SDF2L1, RNF4, HMGCL, IP6K2, TYROBP, AXIN1, LUC7L2, NUP155, CPVL, AZGP1, ELL2, NPTX2, KYAT3, GOLGA4, RALB, PTPRE, COPG1, ARID4B, RNF114, POLA2, PES1,
ARCN1, SDC2, SF3A3, PFKFB3, ARF3, ADAM9, CDC42, RALA, PIGT, CYB5A, TEX264, FGG, POGK, CCT6A, UTP20, CLCN3, WDR83OS, UBE3C, PCM1, DCTPP1, DCP1A, HNRNPM, PTPRM, RNASEH2A, CPSF6,
CDKN2AIP, PLS3, PAAF1, NOL9, SREBF1, DHX38, NCOA4, TCEAL9, PHLPP1, TNKS2, ESYT1, PEA15, MRPL39, TMED5, SPRY4, NME7, THOC1, NUDC, KANSL2, WDR70, FXN, MAGOHB, MBNL2, CEBPA, SLC2A6,
AIMP1, FUS, SZRD1, BRIX1, ADI1, CUL4A, NTHL1, PSME2, ADAMTSL3, STYXL1, CENPB, ARPC1B, TMEM176B, USP24, CAND1, CUTA, CSTPP1, SLC16A3, GLT8D1, ZNF83, PSMD10, NDUFAF3, KIAA0586, APLP2, MITF,
SDHC, UFM1, ELOC, SLC25A24, AKR1A1, TARBP2, ITGB2, METTL22, SMAD5, WDR6, CBY1, DHCR24, SRSF11, MTHFD2, MCAT, CX3CR1, PRP4K, SAP30BP, SUPT4H1, QRICH1, EED, LGALS1, DAZAP1, ADSL, LGMN,
IST1, DDX17, CD99, PACSIN3, HACD2, CMPK1, AGFG1, GPKOW, MB, COPS8, KIF2A, CYB561D2, MTO1, NUP98, STAU2, SAMHD1, PCCB, G6PC3, ARMCX3, HOOK2, CDC42EP1, DHX35, SNRPD3, SAV1, PCID2,
BECN1, CBFB, SLC30A9, ARFGAP2, SENP6, SLC9B2, GAR1, PRELID3B, GATB, SMG8, ASXL1, DENND2B, DHX9, NFS1, ZNF432, PHKG2, MTMR12, XPO1, UCK2, TFB1M, VEGFA, SLC31A1, MINDY1, CDCA3, IFRD2,
ZFAND1, SS18L2, SPRY2, CLUH, PSMC6, ECHDC2, EIPR1, TBC1D15, TMEM59, METTL9, PLOD2, AK4, MTRR, RRP15, ARB2A, ALG8, SPON2, SYT17, WEE1, M6PR, MRPL48, MTREX, PPIC, ERC2, UTP3,
TXN2, TPP2, ATP5MC3, PPIF, YES1, CDK1, DNAJC8, ZNF106, CPNE3, TMED1, LRRC42, CCT5, PYROXD1, HAX1, SPHK1, MYH10, CTNNB1, PPP1R8, USP36, PSMF1, IMPA1, TTC38, GGA2, TOMM6, SDHA,
USP9X, MED28, RSU1, NDUFAF4, LMBRD1, S100A4, NXT1, BIRC2, GMFB, ZNF593, NUCB2, NOL7, ARPC2, MRPL58, CMTM6, PFDN1, NCAPG2

Gene set: CRCGN012_HEPG2_24H:N04
1,2-dibromoethane 4.9 um perturbation at 24 h in HEPG2 (Carcinogenome)
